Organism: Homo sapiens
Source: Harmonizome dataset CMAP Signatures of Differentially Expressed Genes for Small Molecules
Set type: small molecule perturbation
Association: gene-small molecule associations by differential expression of gene following small molecule perturbation
Measurement: gene expression by microarray

Increased expression (99):
- HUWE1 (HECT, UBA and WWE domain containing E3 ubiquitin protein ligase 1)
- DLG4 (discs large MAGUK scaffold protein 4)
- NPM3 (nucleophosmin/nucleoplasmin 3)
- EHMT1 (euchromatic histone lysine methyltransferase 1)
- NEK1 (NIMA related kinase 1)
- KLHL36 (kelch like family member 36)
- B3GALT4 (beta-1,3-galactosyltransferase 4)
- SLC15A3 (solute carrier family 15 member 3)
- WIPI1 (WD repeat domain, phosphoinositide interacting 1)
- DCAF15 (DDB1 and CUL4 associated factor 15)
- CD3D (CD3 delta subunit of T-cell receptor complex)
- OPRL1 (opioid related nociceptin receptor 1)
- CD300A (CD300a molecule)
- PRICKLE3 (prickle planar cell polarity protein 3)
- HPSE (heparanase)
- TWSG1 (twisted gastrulation BMP signaling modulator 1)
- BEST1 (bestrophin 1)
- SPSB1 (splA/ryanodine receptor domain and SOCS box containing 1)
- CEACAM4 (CEA cell adhesion molecule 4)
- NUMA1 (nuclear mitotic apparatus protein 1)
- RTL8A (retrotransposon Gag like 8A)
- CHRNA4 (cholinergic receptor nicotinic alpha 4 subunit)
- OPTN (optineurin)
- TRIM23 (tripartite motif containing 23)
- MTA1 (metastasis associated 1)
- ERG28 (ergosterol biosynthesis 28 homolog)
- HLA-DMA (major histocompatibility complex, class II, DM alpha)
- H2AC13 (H2A clustered histone 13)
- RSPH14 (radial spoke head 14 homolog)
- ELN (elastin)
- MCPH1 (microcephalin 1)
- CNNM2 (cyclin and CBS domain divalent metal cation transport mediator 2)
- DBT (dihydrolipoamide branched chain transacylase E2)
- NF1 (neurofibromin 1)
- ZNF778 (zinc finger protein 778)
- ARHGEF16 (Rho guanine nucleotide exchange factor 16)
- IL22 (interleukin 22)
- ENTPD7 (ectonucleoside triphosphate diphosphohydrolase 7)
- FOXO4 (forkhead box O4)
- CALCB (calcitonin related polypeptide beta)
- CDC25C (cell division cycle 25C)
- DLX2 (distal-less homeobox 2)
- DESI2 (desumoylating isopeptidase 2)
- PRSS23 (serine protease 23)
- PTPN12 (protein tyrosine phosphatase non-receptor type 12)
- DNAH17 (dynein axonemal heavy chain 17)
- DOP1A (DOP1 leucine zipper like protein A)
- FSD1 (fibronectin type III and SPRY domain containing 1)
- SSBP2 (single stranded DNA binding protein 2)
- ZNF500 (zinc finger protein 500)
- NTM (neurotrimin)
- NDRG2 (NDRG family member 2)
- ANGEL2 (angel homolog 2)
- TSKS (testis specific serine kinase substrate)
- KDM7A (lysine demethylase 7A)
- RBFOX2 (RNA binding fox-1 homolog 2)
- SLC48A1 (solute carrier family 48 member 1)
- EMSY (EMSY transcriptional repressor, BRCA2 interacting)
- GYG2 (glycogenin 2)
- KCNMB1 (potassium calcium-activated channel subfamily M regulatory beta subunit 1)
- PIN4 (peptidylprolyl cis/trans isomerase, NIMA-interacting 4)
- SYNDIG1 (synapse differentiation inducing 1)
- ERG (ETS transcription factor ERG)
- APAF1 (apoptotic peptidase activating factor 1)
- NOX5 (NADPH oxidase 5)
- ADAM12 (ADAM metallopeptidase domain 12)
- CFP (complement factor properdin)
- CLCF1 (cardiotrophin like cytokine factor 1)
- IL11 (interleukin 11)
- SPOCK2 (SPARC (osteonectin), cwcv and kazal like domains proteoglycan 2)
- EEF1A2 (eukaryotic translation elongation factor 1 alpha 2)
- A4GALT (alpha 1,4-galactosyltransferase (P1PK blood group))
- RPS6KA6 (ribosomal protein S6 kinase A6)
- BICDL1 (BICD family like cargo adaptor 1)
- FYB1 (FYN binding protein 1)
- PLSCR4 (phospholipid scramblase 4)
- AMFR (autocrine motility factor receptor)
- LHFPL2 (LHFPL tetraspan subfamily member 2)
- CYP2C9 (cytochrome P450 family 2 subfamily C member 9)
- APP (amyloid beta precursor protein)
- PDIA2 (protein disulfide isomerase family A member 2)
- SHOX2 (SHOX homeobox 2)
- PLA2G3 (phospholipase A2 group III)
- RUNX1 (RUNX family transcription factor 1)
- HCFC1 (host cell factor C1)
- ITGBL1 (integrin subunit beta like 1)
- COL17A1 (collagen type XVII alpha 1 chain)
- ADGRE3 (adhesion G protein-coupled receptor E3)
- SPDEF (SAM pointed domain containing ETS transcription factor)
- COBLL1 (cordon-bleu WH2 repeat protein like 1)
- GBP2 (guanylate binding protein 2)
- CTRC (chymotrypsin C)
- OLFML2B (olfactomedin like 2B)
- AURKA (aurora kinase A)
- CRIM1 (cysteine rich transmembrane BMP regulator 1)
- EFCAB6 (EF-hand calcium binding domain 6)
- ATF6B (activating transcription factor 6 beta)
- PDLIM2 (PDZ and LIM domain 2)
- ALDH4A1 (aldehyde dehydrogenase 4 family member A1)

Decreased expression (99):
- ABHD11 (abhydrolase domain containing 11)
- ADTRP (androgen dependent TFPI regulating protein)
- AGO4 (argonaute RISC component 4)
- ANAPC2 (anaphase promoting complex subunit 2)
- ARFGAP1 (ARF GTPase activating protein 1)
- BBC3 (BCL2 binding component 3)
- C14orf93 (chromosome 14 open reading frame 93)
- CAPN15 (calpain 15)
- CCDC71 (coiled-coil domain containing 71)
- CCNT1 (cyclin T1)
- CCS (copper chaperone for superoxide dismutase)
- CDA (cytidine deaminase)
- CDR2L (cerebellar degeneration related protein 2 like)
- CEP97 (centrosomal protein 97)
- CHRNA10 (cholinergic receptor nicotinic alpha 10 subunit)
- CISH (cytokine inducible SH2 containing protein)
- CLN6 (CLN6 transmembrane ER protein)
- CST3 (cystatin C)
- DBF4B (DBF4B-CDC7 kinase regulatory subunit)
- DDX60 (DExD/H-box helicase 60)
- DENND2D (DENN domain containing 2D)
- DKK2 (dickkopf Wnt signaling pathway inhibitor 2)
- DYRK3 (dual specificity tyrosine phosphorylation regulated kinase 3)
- FAM163A (family with sequence similarity 163 member A)
- FBXW12 (F-box and WD repeat domain containing 12)
- FGL2 (fibrinogen like 2)
- FHIP2B (FHF complex subunit HOOK interacting protein 2B)
- FHL3 (four and a half LIM domains 3)
- FYCO1 (FYVE and coiled-coil domain autophagy adaptor 1)
- GAB2 (GRB2 associated binding protein 2)
- GDAP2 (ganglioside induced differentiation associated protein 2)
- GIT1 (GIT ArfGAP 1)
- GRIP2 (glutamate receptor interacting protein 2)
- GUSBP3 (GUSB pseudogene 3)
- HOPX (HOP homeobox)
- IFT46 (intraflagellar transport 46)
- IL18 (interleukin 18)
- JUNB (JunB proto-oncogene, AP-1 transcription factor subunit)
- KIAA0753 (KIAA0753)
- LACTB2 (lactamase beta 2)
- LIG4 (DNA ligase 4)
- LRRC37A3 (leucine rich repeat containing 37 member A3)
- MBD5 (methyl-CpG binding domain protein 5)
- MEGF8 (multiple EGF like domains 8)
- MICA (MHC class I polypeptide-related sequence A)
- MUL1 (mitochondrial E3 ubiquitin protein ligase 1)
- MXD3 (MAX dimerization protein 3)
- MYL12A (myosin light chain 12A)
- MYO5C (myosin VC)
- NAA80 (N-alpha-acetyltransferase 80, NatH catalytic subunit)
- NPIPB3 (nuclear pore complex interacting protein family member B3)
- NRGN (neurogranin)
- NSD1 (nuclear receptor binding SET domain protein 1)
- OCEL1 (occludin/ELL domain containing 1)
- OTUD3 (OTU deubiquitinase 3)
- P2RX7 (purinergic receptor P2X 7)
- PADI1 (peptidyl arginine deiminase 1)
- PIK3R5 (phosphoinositide-3-kinase regulatory subunit 5)
- PRKG2 (protein kinase cGMP-dependent 2)
- PRRG4 (proline rich and Gla domain 4)
- PYCR1 (pyrroline-5-carboxylate reductase 1)
- RAB3A (RAB3A, member RAS oncogene family)
- RAD54L2 (RAD54 like 2)
- RNF121 (ring finger protein 121)
- RNF122 (ring finger protein 122)
- RNPEPL1 (arginyl aminopeptidase like 1)
- SCAI (suppressor of cancer cell invasion)
- SIGIRR (single Ig and TIR domain containing)
- SLC22A14 (solute carrier family 22 member 14)
- SLC3A1 (solute carrier family 3 member 1)
- SLC67A1 (solute carrier family 67 member 1)
- SMA4
- SNAPC2 (small nuclear RNA activating complex polypeptide 2)
- SND1-IT1 (SND1 intronic transcript 1)
- SPON2 (spondin 2)
- SRD5A3 (steroid 5 alpha-reductase 3)
- TBC1D4 (TBC1 domain family member 4)
- TEC (tec protein tyrosine kinase)
- TEDC2 (tubulin epsilon and delta complex 2)
- TK1 (thymidine kinase 1)
- TLR4 (toll like receptor 4)
- TMEM53 (transmembrane protein 53)
- TUT1 (terminal uridylyl transferase 1, U6 snRNA-specific)
- UBQLN4 (ubiquilin 4)
- UNC13B (unc-13 homolog B)
- USP6 (ubiquitin specific peptidase 6)
- VPS37B (VPS37B subunit of ESCRT-I)
- YY2 (YY2 transcription factor)
- ZBTB39 (zinc finger and BTB domain containing 39)
- ZDHHC18 (zDHHC palmitoyltransferase 18)
- ZFTA (zinc finger translocation associated)
- ZFYVE21 (zinc finger FYVE-type containing 21)
- ZKSCAN3 (zinc finger with KRAB and SCAN domains 3)
- ZNF276 (zinc finger protein 276)
- ZNF324 (zinc finger protein 324)
- ZNF428 (zinc finger protein 428)
- ZNF696 (zinc finger protein 696)
- ZNF74 (zinc finger protein 74)
- ZNF747 (zinc finger protein 747)

Gene set: triprolidine-2376
